merbromin-4722
Homo sapiens, Harmonizome dataset CMAP Signatures of Differentially Expressed Genes for Small Molecules

Set type: small molecule perturbation
Association: gene-small molecule associations by differential expression of gene following small molecule perturbation
Measurement: gene expression by microarray

Increased expression (98):
AQP3, PRDM12, BRF1, PTP4A3, C2CD2L, RNGTT, TIMM50, PCNX2, ICAM1, SLC43A3, KCNJ3, UTP14A, CFAP69, LOX, VDAC3, CDC14A, LIMCH1, CLTB, HNF4A, POFUT1, SPOCK2, SCN10A, NOL12, RBM12B, CD58,
CRISP2, GID4, IL2RG, EFNB3, LZTS3, TDRKH, ZNF286A, PIK3IP1, SLC22A14, FGFR1, LAMP1, NPR2, KCNH2, NKAIN1, CEP112, PCDHB13, GLYR1, IL11, ATF6B, CEACAM1, OBSL1, LAT2, VEZT, ANP32A-IT1, EPM2A,
CFLAR, LRRFIP1, MYBPC3, ITM2C, SPINK4, TAPBP, SCGB1A1, ARL2BP, HSPG2, JPH3, FLCN, ICOSLG, IGHMBP2, MYH8, ONECUT2, KLF12, DFFB, NFATC3, S100A8, PTBP3, MMP17, PAOX, CAMK1D, CDC25C, TNK2,
DIXDC1, ALDH1L1, UTP18, CCDC121, BCL9, GALC, ALDOB, KCNMB1, RAB6A, KLF2, PHF20, ENPP4, CHRM3, KCND3, BMP1, GIT2, FBLN1, PLAAT2, VWA5A, ADAM5, SYT12, SIPA1, ADAP2

Decreased expression (97):
ABI3BP, ACADSB, ACSL4, AKT2, BAGE, BCAS1, CAMK1, CCDC69, CCDC9, CCZ1B, CEL, CFAP44, CIDEB, CLCN6, CNNM1, CRY2, CTDP1, CUZD1, DNALI1, FAAH, FAM110B, FAM86C1P, FBXW7, FGF6, FKBP1B,
GADD45G, GPC3, GUCY1B2, H2BC17, HSD17B14, HSPB6, HYI, IFIT1, KDM8, KLF13, KMT5A, KPNA5, LIN7A, LOC257152, LOC390998, MAB21L4, MANBA, MBIP, MBL1P, MT1H, MTA2, MUC3A, NAA80, NAG18, NEUROD4,
NLK, NT5E, OR2F1, PAIP2B, PDE12, PELI1, PIM2, PIP5K1C, PLAT, PODXL2, POLH, POM121, PRICKLE3, PRKACG, PSME3IP1, PTPRCAP, R3HCC1L, RCN1, RELB, REPS2, RNF39, SAA3P, SAYSD1, SIX1, SKI,
SLC26A2, SLC2A6, SLC8B1, SLIT2, SPRR2B, SPTLC3, STAG3, STK16, STMN3, TNFSF9, TPST2, TUBA3C, TUBB2B, UBQLN4, VCPIP1, VEGFC, VIPR1, VPS33A, WDR7, WDR91, ZNF696, ZNF862
